Set: CPC006 THP1 6H-hli 373-10.0
Species: Homo sapiens
Database: Enrichr library LINCS L1000 Chem Pert
Set type: genes differentially expressed after treatment with a drug or compound
Resource: https://clue.io/

Up-regulated or higher (33):
DKFZP434A062, LINC00472, GUF1, TBC1D1, NTRK2, AAK1, IL16, RBM6, DHRS9, BAZ2A, PMS2P5, ACTB, PLEKHH3, MARS1, ATN1, ZSCAN5A, CRB1, FKBP1A, PPM1H, DYNC1LI2, ZWINT, G6PC2, DNTTIP2, BABAM2, IFNGR1,
COL11A1, BET1, NR4A3, ATP6V1E1, EIF4B, WASHC4, CYP1A2, DOP1A

Down-regulated or lower (41):
AGXT, ALDH3A2, AOX1, ATF5, ATG9A, ATP5MJ, BIRC3, BNC1, CABIN1, CASP2, CCDC92, CCHCR1, CD7, CEP76, CFLAR, CMAS, COG7, COX7C, CREB3L1, CREBZF, CSTF1, DBH, DFFB, DLEC1, DNPH1,
EDEM1, GAL, GZMA, IGFBP1, INPP1, KRT31, L1CAM, NOTCH1, NR3C1, NRIP3, PIN1, PPP1R17, RAI14, SYTL2, TICAM1, TSPAN6
